Organism: Homo sapiens
Source: Enrichr library LINCS L1000 CRISPR KO Consensus Sigs
Set type: genes differentially expressed after knockdown, knockout, mutation or overexpression of the named gene
Resource: https://maayanlab.cloud/sigcom-lincs/#/Download

Up-regulated or higher (246):
ADM, FBN2, KDM3A, SEZ6L2, ALDH1A3, DSG2, CLMN, AICDA, LIPG, HS3ST1, STEAP3, SCUBE2, MLLT3, CYP1A1, TNIK, BEX4, CXCL2, AK4, HSPA8, PUF60, CD99, SNX5, FZD7, TRIM14, TIMP2,
VANGL1, MMP3, DDX31, UTP3, XPO7, RABEP1, GTF3C4, CANT1, GNAS, NME1, MAP7, VPS13A, ECPAS, OXTR, HACD3, INPP4B, PLTP, FASN, RLN2, AHCY, IL13RA2, WWC1, SYBU, GALNT6, HEATR1,
NRCAM, SWAP70, CXCL1, KIF20A, TES, BACE2, EIF3A, CST1, CYP1B1, SPIN1, RRAGD, HOPX, HSPA2, CTTN, SLC6A15, MRPL12, STOM, PRPF4, HSPB1, COL4A2, ANGPT2, PPM1A, SIM2, CD59, SPINT1,
RAB4A, AP3M2, BMPR2, NUP205, TFF1, PDPN, PNMA8A, MDFIC, CXADR, CENPF, CDCA4, PLOD3, JAK1, SMYD2, ATF5, PRR15L, ENC1, IARS2, LCN2, PFN2, ARHGDIA, ADGRA3, AFF1, COL4A5, MREG,
SPOCK1, AEBP1, UGT2B17, TIMM9, PBX3, TPBG, FARP1, DRAM1, RAD23A, NOLC1, PLK1, CD52, IVNS1ABP, MAPKAP1, RTN2, CD40, KRT23, EFEMP1, MRPL57, NEBL, TBX2, RPS4Y1, CCL22, HSPH1, CHI3L1,
MTMR4, AP1M2, ENTPD3, MMP9, CD44, CCDC86, ABITRAM, MKI67, PLAUR, SPON1, ANXA6, RFTN1, BHLHE41, PLOD2, TPH1, MYH10, ANP32B, INHBA, DDX3Y, CCNE1, MARCO, FAR2, KRT7, SORL1, HEY1,
KPNB1, HTRA1, HSPA5, SLC44A4, CXCL14, ZNF274, CXCL3, SCGB2A2, YTHDF1, ANOS1, MBOAT2, C1QB, PGF, SPHK1, CLGN, ODAM, WNT5A, BAMBI, SLC47A1, ABHD6, XPO1, KIF23, NPRL2, SERTAD2, KLHL21,
NCAPH, CXCL8, GPR137B, SYNM, BCL2A1, PRKACB, DNAJC2, MMP12, E2F2, PIP, RRS1, VIM, MIA, KDM5D, REPS2, PTHLH, ABCC4, RGS10, PKIG, HILPDA, COTL1, IGSF3, NCAPD2, AKT3, EIF1AY,
NPTX2, GSTM3, POLR1D, LOXL2, GAL, DUOX2, PAK1, LY75, RAP2A, ZNF395, GPRC5A, IPO7, NOP56, MTR, ABCA5, FBP1, ARL6IP5, SCD, SULF1, TIAL1, IL1B, CYBRD1, ARMCX2, LAMP3, ING2,
TFRC, ZMYM2, CBX1, GALC, CDC25A, PCSK1, UBE2Q1, LAMB1, CIAO3, IL17RB, SPARC, ZIC1, BAG3, TFPI2, CA2, NCAPG, KRT20, CCNF, TNC, SLC1A1, PLCB4

Down-regulated or lower (243):
ABCB1, ACD, ACO2, ADAM10, ADAMTS5, ADH1B, ADIPOQ, ADIRF, AGR2, AKAP7, AKR1B10, AKR1C1, AKR1C2, ALB, ALDH1A1, ALDH1A2, ALOX5AP, AMBP, ANK2, ANKRD10, ANXA2, ANXA5, APOBEC3G, APOLD1, ARFGAP3,
ARID4B, ASNS, ATP1B3, ATP6V1E1, BACH2, BAZ2B, BEX1, BIRC3, BTG2, CARD10, CASP1, CASP4, CCL20, CCL5, CD36, CD9, CDH2, CEP57, CFD, CHN1, CLDND1, CLEC3B, COL14A1, COL3A1, COL5A1,
COL6A3, CPD, CPM, CPPED1, CRISPLD2, CSNK1E, CST3, CSTA, CTSA, CX3CL1, DCN, DEFB1, DMAC2L, DNAJA3, DNAJC15, DUSP6, EIF2S3, ENAH, EPHX1, ETS2, FBLN1, FEZ1, FGF13, FOSL2, FOXO1,
FRY, GAPDH, GAS1, GLIPR1, GLTP, GNA11, GNAZ, GNLY, GOLT1B, GOT1, GPM6B, GPR18, GZMA, HDAC4, HEPH, HERPUD1, HGF, HHIPL2, HIPK3, HIRA, HMGB2, HMOX1, HPSE, ID1, ID2,
ID4, IDE, IDO1, IFNGR1, IGF1, IMPA2, INPP1, IRF8, ISLR, JMJD1C, KDELR3, KLRB1, KLRK1, KRT14, KRT6A, KRT6B, LDB2, LEF1, LITAF, LMO2, LPAR1, LPAR6, LUM, LYN, MAMLD1,
MATN2, MCM5, MFGE8, MKNK1, MPPED2, MSRA, MSX1, MT1E, MT1F, MT1G, MT1H, MT1HL1, MT1M, MT1X, MT2A, MX2, NAP1L3, NCAM1, NDUFA6, NEDD9, NKG7, NLGN4X, NLRP3, NMNAT2, NMU,
NPTN, NR2F1, NSDHL, NUDCD3, NUSAP1, OGN, OLFML2A, OLFML3, OPHN1, P2RY14, PACSIN2, PALM, PCLAF, PCSK5, PDE1A, PEG3, PENK, PER2, PHGDH, PLAT, PLBD1, PLCB1, PLIN1, PRC1, PRDX2,
PRKAR2B, PRPS2, PRSS3, PSPH, PTPRD, PYROXD1, QKI, RAPGEF5, RBFOX2, RBM3, RELB, RFC5, RGL1, RGS16, RGS4, S100A7, S100A9, S100P, SAMHD1, SCD5, SCNN1A, SDHD, SERPINB4, SERPINB9, SERPINF1,
SFN, SLA, SLC2A10, SLC7A1, SLC7A11, SPRED2, SRD5A1, SRGN, TACC1, TBX3, TCF4, TEK, TGIF1, TLE4, TLK2, TMEM135, TMEM45A, TMT1A, TNFAIP8, TNFSF10, TOX3, TPPP3, TPST2, TRIB2, TRIOBP,
TSC22D1, TSPAN7, TSPO, TST, UBE3C, UGDH, UQCR10, VCAN, VSNL1, WT1, XBP1, YWHAB, ZBTB35, ZCCHC14, ZCCHC24, ZEB2, ZMIZ1, ZNF423

Gene list: BCR
